Organism: Mus musculus
Source: Enrichr library RNAseq Automatic GEO Signatures Mouse
Set type: genes differentially expressed between conditions of a GEO RNA-seq study

Up-regulated or higher (250):
2310022B05Rik, 2810459M11Rik, 5031439G07Rik, Abat, Abca1, Abhd4, Adcy2, Adgrg1, Afap1, Aff1, Agt, Ahcyl2, Ahnak, Aifm2, Aldh1l1, Als2cl, Ampd3, Anapc16, Anxa2, Anxa5, Appl2, Arrdc4, Astn2, Atf5, Atf6,
Atf7, Atp1a2, Atp1b2, Atrn, BC002163, BC029214, Bckdha, Bcl6, Bmal1, Bmf, Btg1, Cacna2d3, Calcoco1, Carmil1, Ccdc91, Cd44, Cd63, Cd82, Cdc42ep3, Cdk19, Cdk6, Cdkn1a, Cnnm2, Colgalt2, Cox6a2,
Cpe, Crlf1, Cst3, Ctsd, Ctsf, Ctso, Cyb5r1, Cyth1, Dbp, Dbx2, Derl1, Dnaaf9, Dner, Dpysl3, Dusp14, Ech1, Ecrg4, Emp1, Enpp2, Ero1a, Ets1, Faim2, Fbxl20, Fbxo32, Fgfr2,
Fmn1, Fndc3b, Fosl2, Foxo3, Foxp1, Fras1, Fth1, Fzd4, Fzd5, Gadd45b, Gadd45g, Gfap, Ghitm, Glce, Glis3, Gm21596, Gm28438, Gm2a, Gpr179, Gprc5b, Grina, Gstm1, H1f2, Homer2, Hoxa3,
Hoxa5, Ifi27, Igf2bp3, Igfbp5, Igsf11, Irf2bp2, Itga5, Itm2b, Itm2c, Itpkb, Kank1, Kcnj10, Kcnn2, Klf13, Lamb2, Lamp1, Lgals1, Lgals3bp, LHFP, Lhfpl2, Lmo4, Lpin1, Lrig1, Lrrn1, Lsamp,
Map1lc3b, Mertk, Met, Mfge8, Mitf, Mkrn1, Mmd2, Mmp28, Psap, Mttp, Mxd1, Mxd4, Mxi1, Mxra8, Mybpc1, Myo10, N4bp2l1, Nat8f1, Nat8f4, Ncam1, Ncoa1, Ndufa12-ps, Neo1, Nfe2l1, Notch1,
Notch2, Npepl1, Nptx1, Nr1d1, Nr2f2, Nrbp2, Ntm, Ntrk2, Nup210, Nupr1, Otoa, P2rx3, Paqr8, Parvb, Pbxip1, Pcdhga1, Pcdhgb2, Pdcd4, Peli2, Phyhd1, Pik3ip1, Pink1, Pipox, Pitpnc1, Plaat3,
Plat, Plbd2, Plcd1, Plcd4, Plec, Plekha7, Plekhb1, Plekho2, Plod1, Pnrc1, Pon2, Ppp1r3c, Prnp, Prss23, Ptgds, Ptprm, Ramp1, Rfx4, Rgma, Rmnd5a, Rpl12, Rpl30, Rsad2, Rtn4rl1, Sash1,
Sat1, Sel1l, Selenop, Serpinb1a, Serpinb8, Serpinh1, Sesn3, Sez6l, Sft2d2, Sh3pxd2a, Skap2, Slc1a2, Slc24a3, Slc48a1, Smox, Sned1, Snph, Sntb2, Sorcs2, Sort1, Sparcl1, Sqstm1, Stk32a, Sulf2, Sun2,
Susd6, Tbx15, Tenm4, Tgif1, Timp4, Tmbim1, Tmem176a, Tns2, Tob1, Tor3a, Tpcn1, Tril, Tsc22d4, Txnip, Tyro3, Vegfa, Vgll4, Wif1, Wnt7b, Wwtr1, Yjefn3, Zbtb7b, Zfas1, Zfp703, Zxdc

Down-regulated or lower (250):
2810025M15Rik, Abcg2, Adamts10, Adcy1, Adcy3, Adcy5, Agap2, AI593442, Akap12, Anks1b, Apc2, Arhgap31, Atcay, Atp1a3, Atp9a, Aurkb, B4galt2, Bcas1, Bmerb1, Bok, Brinp3, Bysl, Cacna1a, Cacng4, Cad,
Cadps, Cap2, Casd1, Ccbe1, Ccna2, Ccnd1, Ccnd2, Ccne2, Cd93, Cdc42ep4, Cdca7, Cdh11, Cdk5r1, Cdon, Cdr2l, Chaf1a, Chaf1b, Chd3, Chn1, Chrdl1, Chrm3, Chst7, Clmp, Clspn, Cnpy1,
Cntfr, Coro2b, Cpne7, Crmp1, Crtap, Csmd2, Cspg5, Ctnna2, Cxxc5, D430041D05Rik, Dchs1, Dcx, Ddx3y, Dhcr24, Dhcr7, Dkc1, Dlgap3, Dna2, Dock1, Dpf1, Dpysl5, Dscaml1, Dtx1, Dusp4, Efs,
Eif2s3y, Elavl3, Elfn1, Elfn2, Elovl2, Elovl6, Eme1, Eno1b, Entpd4, Epb41l3, Etv4, Evc, Exo1, Fam111a, Fam131b, Fam149a, Fasn, Fbln1, Fbn2, Fdps, Fignl1, Fkbp5, Flrt3, Frrs1l, Fry,
Fscn1, Fxyd6, Gabra3, Galnt13, Gap43, Gm12191, Gpx1, Grik1, Grik3, Gsn, H2-K1, Hat1, Hlx, Hmcn1, Hmgcs1, Hmgn2, Hnrnpab, Hnrnpd, Hs3st3b1, Hs6st2, Idi1, Iffo2, Igdcc4, Iglon5, Inka2,
Iqgap2, Itga4, Itga8, Kazn, Kcna2, Kcnb1, Kcnc1, Kdm5d, Kirrel1, Klhl23, Klhl4, Lactb2, Lama1, Lgi2, Lig1, Limk1, Lix1, Lmnb1, Lratd1, Lyn, Macroh2a2, Map1b, Masp1, Mcm4, Megf6,
Melk, Mest, Mmp17, Mrc2, Msh6, Mtap, Mthfd1, Mybl2, Nab2, Nap1l3, Nell2, Neurod1, Nlgn3, Nnat, Nrp2, Nsdhl, Nsg1, Opcml, Ott, Pacs1, Pbk, Pcdhac2, Pcdhgb5, Pclo, Pcyt1b,
Peg12, Pfn1, Phactr2, Plekhg2, Plppr5, Ppia, Prkcb, Prr18, Rab11fip4, Rab3b, Rcan2, Ripor2, Rps6ka6, Rrm1, Rrm2, Samd14, Scarb1, Scml4, Selenoh, Sema5b, Sfrp1, Shmt1, Slc16a2, Slc29a1, Slc29a4,
Slc7a2, Slc8a1, Slco5a1, Slitrk3, Slitrk5, Smtn, Snap91, Acat2, Socs2, Sparc, Spred2, Spry4, St6galnac5, St8sia1, Stambpl1, Stard4, Stmn3, Susd4, Syt1, Tagln2, Tagln3, Tcf19, Tenm2, Timp3, Tipin,
Tk1, Tmsb10, Tnr, Topbp1, Tro, Ttbk1, Tubb2a, Tubb2b, Tubb4a, Tubb5, Uchl1, Uhrf1, Umps, Ung, Usp11, Uty, Vash2, Vcan, Vxn, Wdhd1, Wwc1, Zfp518b, Zfp57, Zfp711, Zic1

Set: Idh1 Wild-Type Glioma Initiating GSE119741 1
Study: GSE119741
